Gene list: Relief Hypoxia Unleashes Tumoricidal GSE137431 1
Species: Mus musculus
Database: Enrichr library RNAseq Automatic GEO Signatures Mouse
Study: GSE137431
Set type: genes differentially expressed between conditions of a GEO RNA-seq study

Up-regulated or higher (250):
1810009A15Rik, 2610005L07Rik, Abhd13, Acrbp, Aim2, Alyref2, Amer2, Ankrd52, Arrdc2, Atad2, Ate1, Atf1, Atf3, Atp13a3, Atp6v0c-ps2, Atxn3, AW011738, Banp, Bet1l, Bfar, Btg2, C330018D20Rik, C5ar2, Camkk1, Cant1,
Cbll1, Ccdc117, Ccnt2, Cdh23, Cdkl4, Cdyl2, Cebpd, Cfap184, Cgas, Chlsn, Cirsr, Clec12b, Clk2, Clk4, Cnot4, Cox8a, Cpne8, Crebzf, Cripto, Crkl, Cyp2f2, Cyren, Dbr1, Dcaf1, Dcun1d4,
Ddit3, Dhrs3, Dnajb9, E030030I06Rik, Edrf1, Egr1, Egr2, Eif1a, Eif2ak3, Fam111a, Fam168b, Fam170b, Fbxl12, Fbxo43, Fbxo48, Fhod1, Foxr1, Frat2, Gad1-ps, Gigyf1, Gm11110, Gm12168, Gm13285, Gm13410, Gm13493,
Gm17334, Gm17971, Gm21092, Gm2531, Gm2619, Gm5855, Gm7334, Gm7367, Gm9964, Gon4l, Gpank1, Gpr146, Gpr55, Grhl1, Gtpbp6, H2bc22, H2bc24, H2bc3, H2bc6, H3c6, H3c7, H4c1, H4c14, H4c17, H4c18,
H4c3, H4c8, H4c9, Hapstr1, Hic1, Hipk3, Hirip3, Hmgb1-ps5, Hsd3b2, Hyls1, Ier2, Igfbp6, Ikbke, Il22ra2, Inip, Insl3, Irs3, Kctd11, Kdm3b, Kif24, Krt13, Krt14, Krt15, Krt4, Krt5,
Krt6a, Lbhd1, Leprotl1, Letm2, Lin52, Lrif1, Lrrc2, Luc7l3, Lypd3, Lysmd1, Malsu1, Map3k8, Med26, Mettl18, Mfap1a, Mfap1b, Micall1, Midn, Mob3c, Mrgbp, Mterf1a, Mtfr1, Mtnap1, Ncbp3, Ndnf,
Nr2c2, Nsrp1, Nuak2, Nufip2, Nup153, Nup62, Nupr2, Osgin1, Pgap6, Phax, Phf13, Phospho2, Pip4p1, Plcxd1, Plekhf1, Pnrc2, Ppp1r10, Pptc7, Prpf3, Ptger2, Rbm18, Rbm27, Relt, Ro60, Rprd1a,
Rrm2b, Rsrp1, Rundc1, Sbds, Scimp, Scyl3, Sertad1, Sertad2, Sertad3, Sgip1, Siglecf, Sir2l1, Slc2a4rg-ps, Slc39a7, Slc7a14, Slx9, Smad7, Smg6, Snip1, Socs1, Socs3, Socs4, Sprr2a1, Sprr2a2, Sprr2a3,
Srsf3, St3gal1, Sufu, Syt11, Tbkbp1, Tent4a, Tmem273, Tmem91, Tmigd3, Tomm34, Topors, Trmt112-ps2, Tsc22d2, Ttc14, Tut1, Txnip, Txnl4b, U2af2, Ubald1, Usp36, Uvssa, Vcf1, Vps13d, Wdr53, Ythdf2,
Zbtb24, Zbtb48, Zfp119a, Zfp35, Zfp397, Zfp473, Zfp51, Zfp526, Zfp53, Zfp574, Zfp68, Zfp69, Zfp715, Zfp729a, Zfp729b, Zfp787, Zfp809, Zfp830, Zfp963, Zfp972, Zfx, Zkscan14, Zkscan5, Zmym1, Zswim3

Down-regulated or lower (250):
2900026A02Rik, Abcb8, Ackr3, Adam30, Adap2, Adora2a, Adora2b, Ahnak, Aif1, Alox15, Anxa5, Apoe, Arhgef10l, Asb13, Ash2l, Ass1, AU021092, Axl, B4galt4, Bin1, C1qb, C1s1, C3ar1, Capn2, Cat,
Cav1, Cav2, Ccdc50, Ccl12, Ccl2, Ccl7, Ccn1, Ccr2, Ccr5, Cd180, Cd300lg, Cd40, Cd48, Cd72, Cd74, Cd93, Cdh5, Cdk5r1, Cfb, Cfh, Chodl, Ckb, Cln6, Cln8, Cmtm3,
Cndp2, Cnn3, Col18a1, Col5a3, Cpq, Crip1, Crip2, Ctsc, Cttnbp2nl, Cx3cr1, Cxcl16, Cyp1a1, Cyp27a1, Cyyr1, Dab2, Dbn1, Depdc7, Dmwd, Dusp10, Dusp3, Egfl7, Emp1, Eng, Evl, F11r,
F13a1, Fabp4, Fbxw17, Fhl2, Fkbp5, Fkbp9, Fn1, Fosl1, Fxyd1, Gatm, Gbp6, Gde1, Rgs16, Gjc1, Glb1, Gm15931, GM20721, Gm43552, Gm8818, Got1, Gpihbp1, Gpr183, Grap2, H2-Aa, H2-DMa, H2-M3,
Hpse, Hs3st1, Htra3, Ifi203, Ifi205, Iigp1, Il21r, Irf8, Isoc1, Itgb5, Kcna3, Kcnk13, Kcnn4, Klf4, Klrk1, Kng2, Lgals1, Lgals3bp, Lmf1, Lmna, Lmnb2, Lpxn, Lrrc8c, Lsr, Ly86,
Ly9, Lyz1, Maf, Mafb, Maged2, Map6, Mboat1, Mcub, Mdh1, Mmp11, Mmp14, Mmp19, Mndal, Ms4a4a, Ms4a4c, Ms4a6b, Ms4a6c, Ms4a7, Msr1, Msrb3, Ndc1, Nectin2, Nmral1, Myc, Cnp,
Nrp1, Nt5dc2, Nuf2, Olfm1, Olfml3, Osgin2, Pcyox1, Pea15a, Pear1, Phf11a, Phf11b, Phf11d, Phlda1, Pid1, Pkn3, Pld4, Plekho1, Plpp1, Pltp, Plvap, Pparg, Ppfia4, Prdx4, Prss23, Tep1,
Ptgr1, Ptn, Ptpro, Rab3il1, Rasa4, Rdh11, Rftn1, Rgs5, Rhbdf1, Rmdn3, Rnase4, Rora, Rrad, S100a10, S100a4, Sash1, Scpep1, Sdc3, Selenbp1, Selenow, Septin4, Serpinb9, Serping1, Sgk1, Sigirr,
Slamf7, Slamf8, Slamf9, Slc16a2, Slc27a1, Lat2, Slc7a8, Slco2b1, Smarcb1, Smtn, Snx5, Sparcl1, Spns2, Spns3, Spon1, Ss18l2, Stab1, Stfa1, Tasl2, Tcim, Tek, Tex264, Thsd1, Tie1, Tifa, Tifab,
Tmem100, Tmem106a, Tmem119, Tmem221, Tmem37, Tmem51, Tmod2, Tnfrsf11a, Tnfsfm13, Tnip3, Tpst1, Trem2, Trp53i11, Tsc22d1, Tspan11, Tspan31, Tubb2a, Txndc5, Ushbp1, Vwa5a, Wnt5a, Wnt5b, Zranb3
